CPC006 PL21 6H-BRD-K12184916-0.63
Homo sapiens, Enrichr library LINCS L1000 Chem Pert

Set type: genes differentially expressed after treatment with a drug or compound
Resource: https://clue.io/

Up-regulated or higher (88):
ABCB6, ABHD6, ABR, ACAD8, ADIPOR2, AGO2, ANK1, APAF1, ARHGAP19, ARHGAP22, ARHGEF17, BIRC2, BLK, BMAL1, BUB1, CA4, CALCRL, CAPN1, CAPN10, CAPRIN1, CCNA2, CD209, CEND1, CHRNA3, CHRNA6,
CHRNG, CIZ1, CLCNKB, CLTA, COLGALT2, COMMD8, COPS8, CYTH1, DAXX, DHRS12, DLEC1, DTNA, EHMT1, EI24, FAM234B, FOSL1, FTSJ1, GLUL, GTF2H3, HAVCR1, HDAC6, HUS1, IL22RA1, IL5RA, INPP4A,
INPP5D, JPT2, KAZN, KCTD7, KDM4B, KIAA0753, LSM14A, MTCL1, MTHFD2, NPAS2, NPM1, NR0B1, NR0B2, NR3C1, NTRK2, PDE4DIP, PGM5, PIH1D1, PPFIBP2, PPIA, PPP2R5D, PRAMEF11, PRAMEF12, PTPN21, RBM6,
SHB, SLC25A46, SMC1A, SMC3, SOS2, SPAG4, SYNRG, TAF6, TAPBPL, TBC1D1, TPI1, WASHC3, ZWILCH

Down-regulated or lower (87):
- ADAMTS8 (ADAM metallopeptidase with thrombospondin type 1 motif 8)
- ANO10 (anoctamin 10)
- APOC4 (apolipoprotein C4)
- APOD (apolipoprotein D)
- ARHGAP28 (Rho GTPase activating protein 28)
- ARHGAP35 (Rho GTPase activating protein 35)
- ASB4 (ankyrin repeat and SOCS box containing 4)
- ASGR2 (asialoglycoprotein receptor 2)
- ATP5MG (ATP synthase membrane subunit g)
- ATP6V1D (ATPase H+ transporting V1 subunit D)
- ATP8B2 (ATPase phospholipid transporting 8B2)
- BATF (basic leucine zipper ATF-like transcription factor)
- BCL6 (BCL6 transcription repressor)
- BRCA2 (BRCA2 DNA repair associated)
- C2CD2L (C2CD2 like)
- CA12 (carbonic anhydrase 12)
- CALM1 (calmodulin 1)
- CAPN10 (calpain 10)
- CAPNS1 (calpain small subunit 1)
- CASP1 (caspase 1)
- CAT (catalase)
- CBFA2T2 (CBFA2/RUNX1 partner transcriptional co-repressor 2)
- CCND3 (cyclin D3)
- CD2BP2 (CD2 cytoplasmic tail binding protein 2)
- CD320 (CD320 molecule)
- CD8A (CD8 subunit alpha)
- CDK1 (cyclin dependent kinase 1)
- CDK2 (cyclin dependent kinase 2)
- CENPC (centromere protein C)
- CEP170 (centrosomal protein 170)
- CFLAR (CASP8 and FADD like apoptosis regulator)
- CLEC16A (C-type lectin domain containing 16A)
- CLSTN1 (calsyntenin 1)
- CMA1 (chymase 1)
- COBLL1 (cordon-bleu WH2 repeat protein like 1)
- COL18A1 (collagen type XVIII alpha 1 chain)
- CORO1A (coronin 1A)
- CRISP3 (cysteine rich secretory protein 3)
- CRK (CRK proto-oncogene, adaptor protein)
- CRTC3 (CREB regulated transcription coactivator 3)
- CRY2 (cryptochrome circadian regulator 2)
- CRYZL1 (crystallin zeta like 1)
- CTNNA1 (catenin alpha 1)
- DKC1 (dyskerin pseudouridine synthase 1)
- DLGAP4 (DLG associated protein 4)
- DNAJC15 (DnaJ heat shock protein family (Hsp40) member C15)
- DNAJC9 (DnaJ heat shock protein family (Hsp40) member C9)
- DSG2 (desmoglein 2)
- EED (embryonic ectoderm development)
- EML3 (EMAP like 3)
- FLAD1 (flavin adenine dinucleotide synthetase 1)
- FLJ11292
- GHRHR (growth hormone releasing hormone receptor)
- GRK3 (G protein-coupled receptor kinase 3)
- GUCY1A2 (guanylate cyclase 1 soluble subunit alpha 2)
- HEMK1 (HemK methyltransferase 1, mitochondrial release factors N(5)-glutamine)
- HEXIM1 (HEXIM P-TEFb complex subunit 1)
- HFE (homeostatic iron regulator)
- HSPA1A (heat shock protein family A (Hsp70) member 1A)
- HSPH1 (heat shock protein family H (Hsp110) member 1)
- IDH2 (isocitrate dehydrogenase (NADP(+)) 2)
- JUN (Jun proto-oncogene, AP-1 transcription factor subunit)
- LDAH (lipid droplet associated hydrolase)
- LDHC (lactate dehydrogenase C)
- LMF2 (lipase maturation factor 2)
- MELK (maternal embryonic leucine zipper kinase)
- MIF (macrophage migration inhibitory factor)
- MNAT1 (MNAT1 component of CDK activating kinase)
- NAXD (NAD(P)HX dehydratase)
- NRG1 (neuregulin 1)
- NUBP2 (NUBP iron-sulfur cluster assembly factor 2, cytosolic)
- OLFML2B (olfactomedin like 2B)
- P4HTM (prolyl 4-hydroxylase, transmembrane)
- PDLIM1 (PDZ and LIM domain 1)
- PLP1 (proteolipid protein 1)
- PRKACA (protein kinase cAMP-activated catalytic subunit alpha)
- PTK2 (protein tyrosine kinase 2)
- RAB27A (RAB27A, member RAS oncogene family)
- RBM48 (RNA binding motif protein 48)
- RETREG2 (reticulophagy regulator family member 2)
- RPL39L (ribosomal protein L39 like)
- SLC35F6 (solute carrier family 35 member F6)
- SNCA (synuclein alpha)
- SPPL2B (signal peptide peptidase like 2B)
- TEDC2 (tubulin epsilon and delta complex 2)
- TEX41 (testis expressed 41)
- VCAN (versican)
